Organism: Homo sapiens
Source: Enrichr library RNAseq Automatic GEO Signatures Human
Set type: genes differentially expressed between conditions of a GEO RNA-seq study

Up-regulated or higher (250):
CAVIN3, MED6, LINC02693, PEA15, PGRMC1, ATG101, CACYBP, PRPF3, HKDC1, SEPHS2, DNAJB6, KPNA4, MAPK6, DNAJB4, SLC7A11, SC5D, PCSK9, CDRT4, SERPINE2, TIGAR, HSP90B1, FBXW10, SKA3, WARS1, HSPH1,
NUDC, ABLIM3, AADAT, CYP1B1, KRT7, AATF, SQLE, VGF, FBXW10B, GPATCH3, LDLR, IL7R, PPP1R15A, TTC1, SWI5, ZFAND2A, CD163L1, TPM3, RND3, RFPL1, EFNB2, RP9P, CLN8, SDSL, CFAP70,
EIF4G2, PYROXD1, RP11-443P15.2, BICDL1, GTF2F1, IDI1, SPOCK1, NEK11, BFSP1, GPR158, PMP22, CBR3, POLE4, ACTL8, GLRX2, EMP1, HSP90AA1, ID1, NT5C3A, PDRG1, RBM34, PITRM1, LYAR, TMED7-TICAM2, PSMD14,
KLHDC7B, PSMC4, CCDC91, ZCWPW1, LY6K, PES1, MT2A, VCP, VMA12, MARCHF4, AEN, TNC, ATF5, NPC1, MROH2A, LANCL2, RAB35, IGFBP3, SPATS2L, SLC2A3, TUFT1, PANX1, HMGCS1, PSMC1, HSPB8,
EPGN, ADRM1, YRDC, OTUD6B, UNC13A, ARFGEF3, MDM2, GCLC, NSDHL, MRPL18, CDKN1A, TNPO1, LRIF1, BYSL, PSMC1P1, MRPL9, SSTR1, TFPI2, DHRS2, BUD31, CCSER2, HSPD1, FGF2, LCN2, CKS1B,
AC127070.1, MPHOSPH6, SQSTM1, ZBTB37, ANPEP, TSPYL2, FDFT1, C8orf33, FAM219A, ECPAS, DYNC1LI1, GPAT3, RAB21, ZNF469, SAP18, CLGN, NEIL2, RPF1, CHORDC1, HMOX1, LARP4, SLTM, ARHGAP9, JUN, NIBAN1,
PSMD11, BRAP, ANXA1, CHD1, DDIT3, STC2, DNAJB1, ZFR, SLCO2A1, PUDP, FLNB, TUBB3, DLX2, PSMB7, PSMD12, BRCA2, ASNS, BRF2, CYP51A1, RP9, HSPA8, TDP2, RRM2B, TRIM44, TTC4,
STIP1, PSMC6, APOL2, MSMO1, MTHFD2, MVD, TSR2, PDCL3, PSMB2, PFKFB4, NOL7, MVK, HRH1, RRM2, TUBB2A, QRICH2, MICB, STRA6, SRXN1, BZW1, ATF3, PARL, DYSF, AHSA1, GADD45A,
TXNL4B, TRIM36, SGTB, CAPN2, INO80B-WBP1, MICA, ZNF622, MALL, ANXA2, FAM91A1, GRPEL1, IFRD1, ATP6V1G1, EZR, ABHD4, FAM241B, NUPR1, GTF3C6, SEC11C, KCMF1, OSGIN1, UPP1, GALR2, SOWAHC, RBAK,
EIF5, SELENOS, MED10, GCLM, NSFL1C, SDCBP2, PHLDA3, HMGCR, MAP4K4, HSPE1, HMGN2, NGDN, ODC1, CCNQ, HCN4, USP16, EPS8, SLFN5, TXNL1, RP11-343C2.11, PSMC2, RAD51C, NGRN, POMP, BHLHE40

Down-regulated or lower (250):
ABC7-42404400C24.1, ABCA1, ABCA2, ABCC3, ABCG1, AC255361.1, ACBD4, ACKR3, ACSF2, ADAMTS10, ADAMTSL4, ADGRA2, ADSS1, AGRN, AKR1B1, ALDH3B1, ALPG, ALPI, ALPP, ALS2CL, ANGPTL2, ANXA8, ANXA8L1, AP003419.11, APLP1,
AQP3, ASIC1, ASS1, ATG16L2, ATP1B3, B4GALT1, BCAM, BDKRB2, BICC1, C11orf86, C14orf132, C1QTNF1, C1R, C1RL, C1S, C3, CA11, CACNA2D3, CAMK1D, CD22, CD74, CD82, CDK18, CELSR2, CES1,
CFB, CH507-42P11.8, CHRD, CHRND, CITED4, CKMT1B, CLCA2, CLDN7, CLMN, CLSTN3, COBL, COL1A1, COL4A5, COL9A3, COQ10A, CORO6, CPE, CPS1, CRB2, CRELD1, CRTC3, CTC1, CTSF, CXCR4, DAB2,
DDR1, DES, DHTKD1, DNM1, DTX4, DUSP1, EFNA1, EFR3B, EIF4E3, ELF3, ELOVL3, EML2, ERGIC1, ERMP1, EXOC3L4, F11R, FA2H, FBLN1, FBLN7, FBXO2, FHL1, FOXO6, FOXP1, FZD10, GCHFR,
GDPD5, GLMP, GPT, GRB7, GRIP2, GSN, HES7, HLA-DMA, HLA-DMB, HSD17B14, HSPA2, HSPG2, IFITM2, IFITM3, IL17REL, IMPA2, INHA, INPP5J, IQSEC1, ITIH4, KCNQ4, KLF9, KLK5, KYAT1, LAMA3,
LAMA5, LAMB2, LGALS3BP, LGSN, LRP1, LRP4, LTBP1, MACROD1, MAG, MAL2, MAMLD1, MAN2C1, MAPK8IP2, MCAM, MEGF8, MFAP5, MGAT3, MLXIPL, MMD, MME, MMP24, MMP24OS, MRC2, MSH5-SAPCD1, MSLN,
MTARC1, MTMR9LP, MTSS1, MUC1, NAGA, NBEAL2, NCCRP1, NFKBIA, NOTCH3, NPTX1, NPY4R, NPY4R2, NRBP2, OGDHL, OTUD7A, PAPLN, PC, PCED1A, PDCD4, PDE3A, PDZD2, PDZD7, PDZK1IP1, PGGHG, PRMT7,
PROCR, PRSS23, PRSS56, PTPRU, PXDN, RAB26, RAB42, RALGAPA2, REEP6, RGS11, RHOB, RHOBTB1, RIMS3, RNF123, RP11-544M22.13, S100A4, SCARA5, SCD5, SCUBE1, SDK1, SEC31B, SECTM1, SELENBP1, SEMA3B, SEPTIN3,
SH3BP5, SH3PXD2A, SIK1, SLC11A2, SLC25A35, SLC27A2, SLC29A1, SLC39A10, SLC7A6, SMPD3, SNED1, SORCS2, SORL1, SPARC, SPECC1L-ADORA2A, SPINT1, ST6GAL1, STXBP1, SVEP1, SYNGR1, SYNPO, SYT12, TBX3, TGFBR3, TIMP3,
TJP3, TLE2, TLE6, TMC6, TMCO6, TMEM94, TMPRSS3, TMT1A, TNFAIP2, TNFRSF13C, TNFSF10, TNS1, TP73, TRABD2A, TRAPPC9, TRIM29, TTC39C, TUBGCP6, USP2, VIPR2, VTN, WDR27, WNT6, ZNF385A, ZNF467

Set: Yap Tfcp2 Down-Regulated Liver GSE99313 1
Study: GSE99313
